Azithromycin (hydrate)_C-33 A
Homo sapiens, Harmonizome dataset Tahoe Therapeutics Tahoe 100M Perturbation Atlas

Azithromycin (hydrate) perturbation in C-33 A cell line (Tahoe Therapeutics)

Set type: drug perturbation
Association: gene-drug perturbation associations by differential expression of gene following drug perturbation
Measurement: gene expression by RNA-seq

Increased expression (100):
- COL5A2 (collagen type V alpha 2 chain)
- HSP90AA1 (heat shock protein 90 alpha family class A member 1)
- ZNF608 (zinc finger protein 608)
- SEMA3D (semaphorin 3D)
- STAT1 (signal transducer and activator of transcription 1)
- EIF2AK2 (eukaryotic translation initiation factor 2 alpha kinase 2)
- BNIP3 (BCL2 interacting protein 3)
- JMJD1C (jumonji domain containing 1C)
- RPS2 (ribosomal protein S2)
- VMP1 (vacuole membrane protein 1)
- HSP90AB1 (heat shock protein 90 alpha family class B member 1)
- CCDC88A (coiled-coil and HOOK domain protein 88A)
- IFI6 (interferon alpha inducible protein 6)
- RPS12 (ribosomal protein S12)
- PDE4D (phosphodiesterase 4D)
- VCL (vinculin)
- SRSF4 (serine and arginine rich splicing factor 4)
- KTN1 (kinectin 1)
- HNRNPU (heterogeneous nuclear ribonucleoprotein U)
- PNISR (PNN interacting serine and arginine rich protein)
- AKAP12 (A-kinase anchoring protein 12)
- RPS6 (ribosomal protein S6)
- ATRX (ATRX chromatin remodeler)
- TAF15 (TATA-box binding protein associated factor 15)
- NFIA (nuclear factor I A)
- SMYD3 (SET and MYND domain containing 3)
- ATG10 (autophagy related 10)
- PHF21A (PHD finger protein 21A)
- NIPBL (NIPBL cohesin loading factor)
- NGLY1 (N-glycanase 1)
- SYNE2 (spectrin repeat containing nuclear envelope protein 2)
- NALF1 (NALCN channel auxiliary factor 1)
- ZBTB20 (zinc finger and BTB domain containing 20)
- NR2F1 (nuclear receptor subfamily 2 group F member 1)
- PHACTR4 (phosphatase and actin regulator 4)
- EIF3A (eukaryotic translation initiation factor 3 subunit A)
- BPTF (bromodomain PHD finger transcription factor)
- SET (SET nuclear proto-oncogene)
- TPR (translocated promoter region, nuclear basket protein)
- GYS1 (glycogen synthase 1)
- EIF4G3 (eukaryotic translation initiation factor 4 gamma 3)
- SMARCC1 (SWI/SNF related BAF chromatin remodeling complex subunit C1)
- PRRC2C (proline rich coiled-coil 2C)
- SOX5 (SRY-box transcription factor 5)
- DNAJC5 (DnaJ heat shock protein family (Hsp40) member C5)
- ENO1 (enolase 1)
- CEP112 (centrosomal protein 112)
- PCM1 (pericentriolar material 1)
- CENPF (centromere protein F)
- ZC3HAV1 (zinc finger CCCH-type containing, antiviral 1)
- DSCAM (DS cell adhesion molecule)
- EGLN1 (egl-9 family hypoxia inducible factor 1)
- SPTBN1 (spectrin beta, non-erythrocytic 1)
- SETD5 (SET domain containing 5)
- YWHAE (tyrosine 3-monooxygenase/tryptophan 5-monooxygenase activation protein epsilon)
- FBXL7 (F-box and leucine rich repeat protein 7)
- RBBP6 (RB binding protein 6, ubiquitin ligase)
- MKI67 (marker of proliferation Ki-67)
- PRKCI (protein kinase C iota)
- H1-4 (H1.4 linker histone, cluster member)
- RALGAPA1 (Ral GTPase activating protein catalytic subunit alpha 1)
- ZNF644 (zinc finger protein 644)
- OGA (O-GlcNAcase)
- WLS (Wnt ligand secretion mediator)
- CAPZB (capping actin protein of muscle Z-line subunit beta)
- ZC3H12B (zinc finger CCCH-type containing 12B)
- ZSWIM5 (zinc finger SWIM-type containing 5)
- DENR (density regulated re-initiation and release factor)
- CDH18 (cadherin 18)
- BOD1L1 (biorientation of chromosomes in cell division 1 like 1)
- WSB1 (WD repeat and SOCS box containing 1)
- GPATCH8 (G-patch domain containing 8)
- PABPN1 (poly(A) binding protein nuclear 1)
- HECTD1 (HECT domain E3 ubiquitin protein ligase 1)
- KDM2A (lysine demethylase 2A)
- ERBB4 (erb-b2 receptor tyrosine kinase 4)
- MED13 (mediator complex subunit 13)
- ZNF638 (zinc finger protein 638)
- TOX (thymocyte selection associated high mobility group box)
- MACF1 (microtubule actin crosslinking factor 1)
- TBC1D5 (TBC1 domain family member 5)
- ARFGEF3 (ARFGEF family member 3)
- HNRNPA1 (heterogeneous nuclear ribonucleoprotein A1)
- ROCK2 (Rho associated coiled-coil containing protein kinase 2)
- HNRNPM (heterogeneous nuclear ribonucleoprotein M)
- H1-2 (H1.2 linker histone, cluster member)
- SRRM1 (serine and arginine repetitive matrix 1)
- CTNNA1 (catenin alpha 1)
- GOLM2 (golgi membrane protein 2)
- ERBIN (erbb2 interacting protein)
- SMC1A (structural maintenance of chromosomes 1A)
- ELF2 (E74 like ETS transcription factor 2)
- HADHA (hydroxyacyl-CoA dehydrogenase trifunctional multienzyme complex subunit alpha)
- BABAM2 (BRISC and BRCA1 A complex member 2)
- SIPA1L1 (signal induced proliferation associated 1 like 1)
- KMT2A (lysine methyltransferase 2A)
- PAXBP1 (PAX3 and PAX7 binding protein 1)
- LSM14A (LSM14A mRNA processing body assembly factor)
- BAZ2B (bromodomain adjacent to zinc finger domain 2B)
- USP8 (ubiquitin specific peptidase 8)

Decreased expression (100):
SCD, HSP90B1, SLIT2, CTNNA3, NPAS3, RAD51B, CTNNA2, HSPA5, APBB2, PABPC1, TRIO, ZFP36L1, TMSB10, PTMA, ARHGAP32, NR5A2, TENM3, GAB2, RBPJ, LOC112694756, RAPGEF2, ARB2A, HMGA1, EFNA5, SLF1,
ACACA, FMNL2, HNRNPH1, IARS1, CCT4, CAMTA1, APP, PTK2, RPL4, LRPPRC, RPS24, FAT1, EMP1, ZCCHC7, PIK3C2A, SLC38A2, SREBF2, CSDE1, WDR45B, CNOT1, EEF2, FASN, OLA1, GAPDH, TMEM123,
PARD3, SND1, ATP9A, ATP5F1A, SALL4, NPR2, TPD52, NAA15, RPL27A, LIMS1, ACTG1, KDM3A, MYC, MDN1, NUP58, RPS5, IGF2, TBL1XR1, UBE2E2, FLNA, PRKDC, RPL35A, ZNF217, PFN1, TAF1D,
CBX3, POLR2A, EIF4A2, BCAT1, ZNF544, SRPK2, EIF4A1, P4HB, PRPF8, CAMKMT, YBX1, HSPA9, CELF2, COG5, EGR1, GART, NBAS, SRSF1, LMAN1, TENT4A, RPS21, RAP1B, SLC6A6, STT3B, HNRNPA2B1
